CPC014 HCC515 6H-BRD-K14880289-10.0
Homo sapiens, Enrichr library LINCS L1000 Chem Pert

Set type: genes differentially expressed after treatment with a drug or compound
Resource: https://clue.io/

Up-regulated or higher (63):
ABCC3, ABHD2, ABR, ACO2, ACTB, AGL, ALG8, ALMS1, AMT, AMZ2, APOA1, ARMH3, ATP5MG, BMAL1, CAPNS1, CAPRIN1, CBLL1, CD6, CD81, CHD3, CLN3, CRB1, CUL5, CUL9, DEPDC1,
DOCK6, DUSP7, EDA2R, EPHA3, ESR1, FAH, FAM184A, FBLN1, FMO2, FZD2, GLRX, GNAI3, GNG5, HADHA, IDH2, ITGA8, ITGB3, KRT84, LARP1, LMF2, NPEPL1, OGG1, PDLIM4, PKLR, PLXNA1,
RAB11FIP2, REEP4, RFX1, RGS5, RPA1, RPL18, RREB1, SOD2, SOX11, TAOK2, TMCO1, TRIM13, ZWILCH

Down-regulated or lower (94):
- ABAT (4-aminobutyrate aminotransferase)
- ABCA5 (ATP binding cassette subfamily A member 5)
- ABCA6 (ATP binding cassette subfamily A member 6)
- ACSBG1 (acyl-CoA synthetase bubblegum family member 1)
- ADAM23 (ADAM metallopeptidase domain 23)
- AKR1B1 (aldo-keto reductase family 1 member B)
- ALX3 (ALX homeobox 3)
- AMACR (alpha-methylacyl-CoA racemase)
- AMDHD2 (amidohydrolase domain containing 2)
- ANK2 (ankyrin 2)
- AQP1 (aquaporin 1 (Colton blood group))
- ARHGAP35 (Rho GTPase activating protein 35)
- ASAP2 (ArfGAP with SH3 domain, ankyrin repeat and PH domain 2)
- ASMT (acetylserotonin O-methyltransferase)
- ATP11A (ATPase phospholipid transporting 11A)
- ATP2A3 (ATPase sarcoplasmic/endoplasmic reticulum Ca2+ transporting 3)
- ATP2C1 (ATPase secretory pathway Ca2+ transporting 1)
- ATXN2L (ataxin 2 like)
- BCLAF1 (BCL2 associated transcription factor 1)
- BHLHE40 (basic helix-loop-helix family member e40)
- BTBD7 (BTB domain containing 7)
- C10orf95 (chromosome 10 open reading frame 95)
- CA4 (carbonic anhydrase 4)
- CALY (calcyon neuron specific vesicular protein)
- CANX (calnexin)
- CARMIL1 (capping protein regulator and myosin 1 linker 1)
- CCR9 (C-C motif chemokine receptor 9)
- CDV3 (CDV3 homolog)
- CENPS (centromere protein S)
- CEP85 (centrosomal protein 85)
- CLCA2 (chloride channel accessory 2)
- CLDN7 (claudin 7)
- CLN8 (CLN8 transmembrane ER and ERGIC protein)
- CMAS (cytidine monophosphate N-acetylneuraminic acid synthetase)
- CYP4A11 (cytochrome P450 family 4 subfamily A member 11)
- CYSLTR2 (cysteinyl leukotriene receptor 2)
- DDX31 (DEAD-box helicase 31)
- DGCR11 (DiGeorge syndrome critical region gene 11)
- DICER1 (dicer 1, ribonuclease III)
- DNAL4 (dynein axonemal light chain 4)
- DTNB (dystrobrevin beta)
- EMC7 (ER membrane protein complex subunit 7)
- ERVMER34-1 (endogenous retrovirus group MER34 member 1, envelope)
- FAM149B1 (family with sequence similarity 149 member B1)
- FAM153A (family with sequence similarity 153 member A)
- FASTKD1 (FASTK mitochondrial RNA regulator 1)
- FAT1 (FAT atypical cadherin 1)
- FCGR2C (Fc gamma receptor IIc (gene/pseudogene))
- FOXC2 (forkhead box C2)
- GGCX (gamma-glutamyl carboxylase)
- GNA11 (G protein subunit alpha 11)
- GP2 (glycoprotein 2)
- HDAC6 (histone deacetylase 6)
- HNRNPAB (heterogeneous nuclear ribonucleoprotein A/B)
- HOMER2 (homer scaffold protein 2)
- HTR5A (5-hydroxytryptamine receptor 5A)
- HUS1 (HUS1 checkpoint clamp component)
- IGF1R (insulin like growth factor 1 receptor)
- IGFBP6 (insulin like growth factor binding protein 6)
- IGLV6-57 (immunoglobulin lambda variable 6-57)
- INTS9 (integrator complex subunit 9)
- IPO7 (importin 7)
- ISYNA1 (inositol-3-phosphate synthase 1)
- ITFG1 (integrin alpha FG-GAP repeat containing 1)
- ITGB5 (integrin subunit beta 5)
- JPT2 (Jupiter microtubule associated homolog 2)
- KCNJ12 (potassium inwardly rectifying channel subfamily J member 12)
- NOLC1 (nucleolar and coiled-body phosphoprotein 1)
- NPAS2 (neuronal PAS domain protein 2)
- NPY4R (neuropeptide Y receptor Y4)
- NR0B1 (nuclear receptor subfamily 0 group B member 1)
- NR3C1 (nuclear receptor subfamily 3 group C member 1)
- NRCAM (neuronal cell adhesion molecule)
- NRF1 (nuclear respiratory factor 1)
- NRIP3 (nuclear receptor interacting protein 3)
- PHKB (phosphorylase kinase regulatory subunit beta)
- PPP6R1 (protein phosphatase 6 regulatory subunit 1)
- PREPL (prolyl endopeptidase like)
- PRPF18 (pre-mRNA processing factor 18)
- RTN3 (reticulon 3)
- SH3BP5 (SH3 domain binding protein 5)
- SIRT3 (sirtuin 3)
- SYNE2 (spectrin repeat containing nuclear envelope protein 2)
- TFAP2A (transcription factor AP-2 alpha)
- UTP25 (UTP25 small subunit processome component)
- ZNF629 (zinc finger protein 629)
- ZNF93 (zinc finger protein 93)
- ZNRF4 (zinc and ring finger 4)
- ZP2 (zona pellucida glycoprotein 2)
- ZRSR2 (zinc finger CCCH-type, RNA binding motif and serine/arginine rich 2)
- ZSCAN12 (zinc finger and SCAN domain containing 12)
- ZSCAN16 (zinc finger and SCAN domain containing 16)
- ZYX (zyxin)
- ZZEF1 (zinc finger ZZ-type and EF-hand domain containing 1)
